Organism: Homo sapiens
Source: BioGRID ORCS
Library: CRISPRn (Zavolan, 2017) (CRISPRn, knockout, Cas9)
Format: Pool, phenotype screen
Genes scored: 18671
Analysis: RSA
Hit criterion: Score.1 (Log10 (p-value)) < -4.0
Study: Riba A (2017), PMID 28215525

Hits (170):
- BMPR1A: Log10 (p-value) -14.7
- SMAD4: Log10 (p-value) -13.3
- PGAP2: Log10 (p-value) -13.2
- RIC1: Log10 (p-value) -12.8
- SMAD5: Log10 (p-value) -12.4
- LEO1: Log10 (p-value) -11.8
- EXT1: Log10 (p-value) -11
- PPP1R12A: Log10 (p-value) -10.6
- LRIG3: Log10 (p-value) -10.4
- RPRD1B: Log10 (p-value) -9.53
- PIGW (phosphatidylinositol glycan anchor biosynthesis class W): Log10 (p-value) -9.06
- PIGS: Log10 (p-value) -8.97
- B4GALT7: Log10 (p-value) -8.9
- EXT2: Log10 (p-value) -8.72
- SKIC8: Log10 (p-value) -8.69
- RGP1: Log10 (p-value) -8.46
- SPPL3: Log10 (p-value) -8.44
- PIGN (phosphatidylinositol glycan anchor biosynthesis class N): Log10 (p-value) -8.29
- PIGT: Log10 (p-value) -8.22
- ACVR1: Log10 (p-value) -7.88
- PIGU: Log10 (p-value) -7.56
- PIGV (phosphatidylinositol glycan anchor biosynthesis class V): Log10 (p-value) -7.3
- GPAA1: Log10 (p-value) -7.18
- SMAD1: Log10 (p-value) -7.16
- RGMA: Log10 (p-value) -7.06
- COG7: Log10 (p-value) -7.03
- ELAVL1: Log10 (p-value) -6.99
- GANAB: Log10 (p-value) -6.96
- KPNA4: Log10 (p-value) -6.83
- PPFIA1: Log10 (p-value) -6.76
- PIGA: Log10 (p-value) -6.59
- TRAPPC13: Log10 (p-value) -6.57
- KMT2A: Log10 (p-value) -6.56
- TP53: Log10 (p-value) -6.45
- GET1: Log10 (p-value) -6.44
- DOT1L: Log10 (p-value) -6.39
- LRIG1: Log10 (p-value) -6.37
- PYROXD1: Log10 (p-value) -6.21
- GET3: Log10 (p-value) -6.21
- FNDC3B: Log10 (p-value) -6.19
- PIGK: Log10 (p-value) -6.16
- FBXO11: Log10 (p-value) -6.04
- MTMR3: Log10 (p-value) -5.95
- B3GAT3: Log10 (p-value) -5.93
- RAB1B: Log10 (p-value) -5.91
- TMEM258: Log10 (p-value) -5.86
- DPAGT1 (dolichyl-phosphate N-acetylglucosaminephosphotransferase 1): Log10 (p-value) -5.85
- PIGC: Log10 (p-value) -5.8
- VEGFB: Log10 (p-value) -5.68
- MYO10: Log10 (p-value) -5.65
- VWCE: Log10 (p-value) -5.61
- GLG1: Log10 (p-value) -5.51
- VPS51: Log10 (p-value) -5.5
- HEMK2: Log10 (p-value) -5.46
- STX5: Log10 (p-value) -5.44
- PIGF: Log10 (p-value) -5.43
- PTAR1: Log10 (p-value) -5.42
- MBNL1: Log10 (p-value) -5.38
- ZBTB14 (zinc finger and BTB domain containing 14): Log10 (p-value) -5.36
- MTA2: Log10 (p-value) -5.35
- TMEM174: Log10 (p-value) -5.31
- USP47: Log10 (p-value) -5.3
- MEAF6: Log10 (p-value) -5.29
- GPR156: Log10 (p-value) -5.27
- RPL8: Log10 (p-value) -5.25
- NSF: Log10 (p-value) -5.25
- PIGO: Log10 (p-value) -5.24
- KLC2: Log10 (p-value) -5.22
- PAF1: Log10 (p-value) -5.17
- ILK: Log10 (p-value) -5.16
- ZBTB3: Log10 (p-value) -5.11
- SLC22A20P: Log10 (p-value) -5.1
- DRAP1: Log10 (p-value) -5.09
- GCN1: Log10 (p-value) -5.08
- PREB: Log10 (p-value) -5.06
- AFF4: Log10 (p-value) -4.91
- CHRNA10: Log10 (p-value) -4.91
- PIGH: Log10 (p-value) -4.9
- CATSPERZ (catsper channel auxiliary subunit zeta): Log10 (p-value) -4.89
- AP5B1: Log10 (p-value) -4.86
- MAP4K2: Log10 (p-value) -4.85
- OR4D6 (olfactory receptor family 4 subfamily D member 6): Log10 (p-value) -4.83
- INTS11: Log10 (p-value) -4.8
- OGT: Log10 (p-value) -4.78
- RELA: Log10 (p-value) -4.77
- ZNF143: Log10 (p-value) -4.76
- PLAAT5: Log10 (p-value) -4.74
- RBM4: Log10 (p-value) -4.73
- TMEM151A: Log10 (p-value) -4.7
- TRAF6: Log10 (p-value) -4.7
- SLC15A3: Log10 (p-value) -4.65
- METAP1: Log10 (p-value) -4.64
- RHOG: Log10 (p-value) -4.64
- ZDHHC5: Log10 (p-value) -4.63
- DCAF7: Log10 (p-value) -4.62
- OR9Q2: Log10 (p-value) -4.59
- CAPN1: Log10 (p-value) -4.59
- VPS35: Log10 (p-value) -4.58
- SAXO4: Log10 (p-value) -4.57
- ELOF1: Log10 (p-value) -4.56
- SCAMP1: Log10 (p-value) -4.54
- DDX41: Log10 (p-value) -4.53
- PRRC1 (proline rich coiled-coil 1): Log10 (p-value) -4.52
- HCN1: Log10 (p-value) -4.52
- MYRF: Log10 (p-value) -4.52
- CCDC87: Log10 (p-value) -4.52
- SAA2: Log10 (p-value) -4.51
- COPG1: Log10 (p-value) -4.51
- NMUR2: Log10 (p-value) -4.51
- TRIM46: Log10 (p-value) -4.5
- RNF169: Log10 (p-value) -4.5
- MED19 (mediator complex subunit 19): Log10 (p-value) -4.49
- UCP2: Log10 (p-value) -4.49
- DET1: Log10 (p-value) -4.48
- SPZ1: Log10 (p-value) -4.48
- TOX4: Log10 (p-value) -4.47
- ARL1: Log10 (p-value) -4.47
- SEC62: Log10 (p-value) -4.46
- AWAT2: Log10 (p-value) -4.46
- FBXW11: Log10 (p-value) -4.45
- GPX8: Log10 (p-value) -4.44
- PPP6R3: Log10 (p-value) -4.44
- ZFPL1: Log10 (p-value) -4.44
- GRIA3: Log10 (p-value) -4.42
- WT1: Log10 (p-value) -4.42
- SCGB1A1: Log10 (p-value) -4.41
- GOLGA2: Log10 (p-value) -4.4
- P2RY14: Log10 (p-value) -4.4
- RGMB: Log10 (p-value) -4.39
- LRRTM2: Log10 (p-value) -4.38
- DCUN1D5: Log10 (p-value) -4.38
- HARS1: Log10 (p-value) -4.34
- SLC22A11: Log10 (p-value) -4.34
- SPDYC: Log10 (p-value) -4.33
- TNFAIP8: Log10 (p-value) -4.31
- LIN7C: Log10 (p-value) -4.28
- PRKRA: Log10 (p-value) -4.27
- CORO1B: Log10 (p-value) -4.26
- SERPINI1: Log10 (p-value) -4.26
- SEC61A1: Log10 (p-value) -4.24
- FEM1C: Log10 (p-value) -4.22
- PGA5: Log10 (p-value) -4.22
- PGA4: Log10 (p-value) -4.22
- PGA3: Log10 (p-value) -4.22
- SPOP: Log10 (p-value) -4.19
- CDV3: Log10 (p-value) -4.19
- NUP85: Log10 (p-value) -4.19
- MIDEAS: Log10 (p-value) -4.18
- RAB39A: Log10 (p-value) -4.18
- RAB6A: Log10 (p-value) -4.12
- DPP3: Log10 (p-value) -4.1
- PNPLA6: Log10 (p-value) -4.09
- RIC8A: Log10 (p-value) -4.09
- SLC35B1: Log10 (p-value) -4.09
- FGF3: Log10 (p-value) -4.08
- SLC6A19: Log10 (p-value) -4.08
- ZNRD2: Log10 (p-value) -4.08
- ANKRD42: Log10 (p-value) -4.07
- RHOD: Log10 (p-value) -4.06
- BIRC3: Log10 (p-value) -4.06
- SPHK2: Log10 (p-value) -4.06
- TBL1XR1: Log10 (p-value) -4.06
- TPP1: Log10 (p-value) -4.05
- MED12L: Log10 (p-value) -4.05
- BTG4 (BTG anti-proliferation factor 4): Log10 (p-value) -4.04
- RPS6KB2: Log10 (p-value) -4.02
- EFEMP2 (EGF-like fibulin extracellular matrix protein 2): Log10 (p-value) -4.02
- ILF2: Log10 (p-value) -4.01
- SMG9: Log10 (p-value) -4.01
- ARRB1: Log10 (p-value) -4

Screen: Positive regulators of BMP-2 signaling pathway in HEK-293, Bone morphogenetic protein 2 (BMP-2)
Cells with low reporter expression should be those in which the sgRNA targeted an activator of the BMP pathway.
Cells: HEK-293 (Embryonic Kidney Cell Line)
Setup: Ligand Exposure, 8 Days, Bone morphogenetic protein 2 (BMP-2)
Phenotype: regulation of signal transduction phenotype
